Gene list: FAM124A
Species: Homo sapiens
Database: Harmonizome dataset CM4AI KOLF21J CRISPRi Gene Perturbation Atlas
Description: family with sequence similarity 124A.  (NCBI Entrez Gene Database, 220108)
Set type: gene perturbation
Association: gene-gene perturbation associations by differential expression of gene A following perturbation of gene B
Measurement: gene expression by RNA-seq

Increased expression (242):
THEMIS, TCEA3, RGS11, CXCR4, CH25H, HPD, GPR37L1, HUS1B, EMP1, OR1C1, CHI3L1, GPRC5D, LRTM3, RPA4, CYGB, ATOH7, KCNE4, LUC7L3, ABCA4, NTSR1, MAP3K6, GGT6, TMIE, APOH, FBXL22,
SLCO2B1, GOLGA8H, P2RX1, HAO2, RIN1, MYOCOS, EOLA1, TRIM15, RPAP3, ADAMTSL4-AS2, CD8B2, TNFSF15, SCPPPQ1, GJB3, OR51A7, CELF3, HRH4, EGFLAM, LRRD1, SLC26A3, LRRC8C-DT, SLC26A1, KNG1, SLC46A2, CD19,
UCP1, FETUB, KIF2B, ADAT2, S100A1, HBZ, BMP5, PTGS1, MYO16, SGSM1, GYS2, CATSPERT, KCNIP3, CD300A, SIGLEC9, GPR26, GPR21, KCNRG, SLC39A5, THRSP, C1orf146, VSIG8, TNNI1, LTB4R2, BDKRB1,
DOK2, TSPAN8, H3-5, ANGPTL8, DERPC, F5, ASIC4, GBP4, ZAR1, WDR64, YIPF7, BNC1, HTRA4, SRGN, PDC, RSPH4A, UNC93A, ADRB3, TMEM275, LGSN, PNPLA1, NPIPB9, SEPTIN12, MYMK, CKM,
C3orf80, VIP, SERTM2, OAS3, FREY1, PIWIL1, TCF23, PLEK2, SAMD11, SAMD15, PTH, MS4A13, GSC, CCDC198, OVOL1, FEZ1, PRR29, CD177, BRD3, GP2, CST1, HSD17B13, KLHL6, THTPA, CXCR6,
ANKRD63, WFDC8, ZSCAN4, KCNK9, OR52L1, SYNE3, COL11A2, KRT13, ZP1, PHOSPHO1, NCR3LG1, NGB, FBXO39, PENK, MAB21L2, RANBP3L, CRHBP, F13B, CTRB1, CYP2D6, NKX6-1, ESPNL, C10orf105, WNT2, FCER1G,
SYNGR4, CDH17, NTN3, FIBIN, LMOD3, ALOXE3, CCL15, CHKB, ZCCHC12, CFP, FBXO40, ANKRD55, GOLGA8N, ANXA1, TNMD, GPR17, FUT6, CLCF1, DDX52, GH2, HHIPL2, TRPM1, SLC51B, ANKRD7, C10orf90,
SDHC, SDSL, XCR1, AMER3, ABCA10, ICAM4, TMEM87B, C5orf46, CD226, IGFN1, PRR15L, STMND1, IER5L, C5AR2, POLR1D, KLC3, RICTOR, CNTNAP5, YTHDF3, ADPRHL1, FBP2, PROKR2, TVP23C, PSMA4, KLK6,
INTS12, FNDC9, NUB1, NSG2, DAND5, AADACL3, GOLGA6L4, FAM174B, CCNB2, ADGRD2, SARS2, PNPLA2, FUNDC2, YY1, RPS12, GRAMD4, MT1G, CSRP2, ISCA2, GLMP, NUDT16, PFN1, TAOK1, IMMP1L, FXR1,
KCNK6, ALG5, VAPB, CPSF4, SHISA6, LATS1, ATP6V1B2, CR2, PHYHD1, DNPH1, MISFA, PCNX1, PCIF1, PABPC4, C1QTNF6, INPP4A, NPIPB11

Decreased expression (95):
PIERCE2 CDHR2 SLC22A6 ARL11 SDR42E1 NATD1 RAB9B RNASE4 DUSP15 SCN3B ACTL8 MYH11 MCTP2 FER1L6 CLN3 RASGRF1 LOC105378220 MUC6 SPOCK2 ASGR2 PTCD1 OSGIN1 SLC14A2 DMP1 RAD9B
CAPRIN1 RBM46 JADE1 HSD17B3 UPK3B SERPIND1 NOL3 TGFB2 LAYN FAM124A CFAP99 CRAT LMO7 USP27X DCAF12L1 ZNG1E PARN ZNF853 KREMEN2 AQP5 PRRG4 CWF19L2 CCDC91 TUBE1 NOP9
BCL3 WLS SLC38A4 ADAMTS20 TES SDF2 KBTBD12 PMS1 ARHGAP30 PLK5 ADCK1 OS9 PFAS MIX23 GLIS3 DIP2B CACNA2D3 C3orf18 F10 RABGEF1 CC2D2A KLRG2 ENTPD4 RNH1 PLPPR4
SOX8 SYCE1L ZNF584 IRAK3 PHF14 ABAT PRKD3 ALDH1B1 FAM53C RBM6 SLC20A1 NETO1 PUSL1 JAK1 ADNP2 FSTL1 JAK3 CFLAR GALNT13 PEG10
